Silenced gene: H4C6
Species: Homo sapiens
Database: CM4AI KOLF21J CRISPRi Gene Perturbation Atlas, Harmonizome

Up-regulated genes (271):
MAGIX, ZPBP, PEX10, SPINT4, PNLIPRP2, OR52H1, IFITM10, PIEZO2, EPO, NFYB, GARIN1A, FAM234A, KLK12, C22orf31, C3AR1, LGR6, GH1, TGM1, OR9H1, FBXO40, ZACN, GOLGA6A, GPX5, ABCA12, CSNK2A3,
PIK3C2G, RPA4, FER1L6, MR1, ZNF112, CIMIP7, GRM6, CREM, H4C15, WAS, LRRD1, EPPIN, BRDT, NUP54, DUSP23, KLK3, LOC124906892, SMIM45, CD8B, RBBP8NL, GAD2, KRT17, OR1M1, LRRC55, AMIGO3,
IL17REL, MS4A5, PHF21B, ERVW-1, TDRD10, RGPD4, PIK3R6, KRTAP5-11, PKDREJ, GOLGA6B, CAMK2B, BTN1A1, ERP27, NCAPG, DDX39B, TIMD4, ZC3H12D, OXER1, DEFB131B, PCDHGA4, DEFB134, LPAR5, DSCC1, MS4A4E, OTP,
CST1, EPHX3, EFHC2, PPM1M, AFF2, TAS2R10, MYH8, WFDC10A, FGF7, LRRC46, RAF1, OPRM1, CDH5, ROGDI, HSD17B13, FCGR2A, DEPDC1, CALCA, C8orf74, PGR, TMEM176A, TMEM236, CDKL1, PAX6, GOLGA8K,
MAGEC3, F7, MAG, ATP6V0D2, FAM167B, NECTIN4, LTB, OR52E5, IL23R, ZNF497, CFHR3, RDH16, TGM3, HIGD1C, MYL7, CYB5D2, PITX1, TMEM178A, NCR3, ADAMTS18, GREM1, CYP2C19, ICAM4, DNAAF5, GZMM,
YIPF2, CABP5, CD22, C19orf67, KLHL41, BTNL3, NTN1, STAM, LDHC, SGCG, SH3KBP1, CFAP74, PBOV1, CLDN2, FRA10AC1, RSPO3, ASDURF, NXN, IL37, MRPL3, SCGB3A1, AGR3, SLC6A17, SMIM31, ALOX15B,
DIRAS2, SH3RF1, IAPP, CSAG2, FXYD3, DDX4, MYH15, LY6L, USP11, SMIM36, PYHIN1, TERB1, UBXN8, TRMT9B, CXCL6, SPMAP2L, KCNF1, ZFYVE1, HM13, ATL1, ITGB3, LNX2, TMEM132C, GBP4, SLC25A31,
MAP2K6, LCN12, CPLX2, TBC1D28, GSTT2B, IER5L, VTCN1, TEX13D, FNDC1, GNG8, TMEM37, MYOZ2, FXYD2, SLC5A7, MARCHF4, RTL5, CALHM3, UNC93A, STOML3, ZBTB2, CA7, NAA25, KCNA6, NLRP7, TEX36,
PPP1R3A, VPS11, NKAPD1, MS4A6E, MYH7B, CYS1, MNX1, CHRND, CATSPERD, ANAPC2, DMTN, TREX2, NDRG1, PCDHGA3, TRIM50, A3GALT2, HMGCS2, COQ6, TNK2, MGMT, TP53INP2, C11orf71, IRGM, ANKRD45, ENTHD1,
P2RY2, ANKRD2, ITGA9, ILDR1, ZNF556, LGALS9, VPS51, IL18R1, TCF21, TSEN2, DEFB124, QRFPR, PIGZ, NUTM2F, OR51M1, LY6G6D, TBC1D3B, TTPA, THBD, CAPRIN2, LGSN, CD93, ESR1, GJE1, C1QTNF9,
BDKRB2, SLC28A1, SMLR1, POTEF, TRIM60, P3H4, ALOX5AP, OAZ3, SLC52A1, MLANA, ASB17, H1-8, RANBP3L, CCN5, ZNF45, ILRUN, TBC1D26, DYNC1H1, FCGRT, DMRT1, FGF9
